LJP006 SKBR3 24H-WYE-125132-1.11
Homo sapiens, Enrichr library LINCS L1000 Chem Pert

Set type: genes differentially expressed after treatment with a drug or compound
Resource: https://clue.io/

Up-regulated or higher (133):
- MVP (major vault protein)
- MYO6 (myosin VI)
- GPR37 (G protein-coupled receptor 37)
- EFNA1 (ephrin A1)
- SLC67A1 (solute carrier family 67 member 1)
- TTC17 (tetratricopeptide repeat domain 17)
- NBR1 (NBR1 autophagy cargo receptor)
- PTPN12 (protein tyrosine phosphatase non-receptor type 12)
- SPTLC2 (serine palmitoyltransferase long chain base subunit 2)
- ATP9A (ATPase phospholipid transporting 9A)
- CREBL2 (cAMP responsive element binding protein like 2)
- RAP1GAP (RAP1 GTPase activating protein)
- NOP53 (NOP53 ribosome biogenesis factor)
- RABGAP1 (RAB GTPase activating protein 1)
- MDK (midkine)
- TNS3 (tensin 3)
- MLPH (melanophilin)
- SLC12A2 (solute carrier family 12 member 2)
- PRSS8 (serine protease 8)
- TM4SF1 (transmembrane 4 L six family member 1)
- EIF4B (eukaryotic translation initiation factor 4B)
- EIF3D (eukaryotic translation initiation factor 3 subunit D)
- CIRBP (cold inducible RNA binding protein)
- TBC1D9 (TBC1 domain family member 9)
- FXR1 (FMR1 autosomal homolog 1)
- AGR2 (anterior gradient 2, protein disulphide isomerase family member)
- MANSC1 (MANSC domain containing 1)
- MTUS1 (microtubule associated scaffold protein 1)
- MAFF (MAF bZIP transcription factor F)
- TNFSF10 (TNF superfamily member 10)
- LETMD1 (LETM1 domain containing 1)
- IGF1R (insulin like growth factor 1 receptor)
- TNIP1 (TNFAIP3 interacting protein 1)
- NCK2 (NCK adaptor protein 2)
- NDRG1 (N-myc downstream regulated 1)
- PRKCH (protein kinase C eta)
- TSPAN31 (tetraspanin 31)
- VIM (vimentin)
- CDK7 (cyclin dependent kinase 7)
- KDM3A (lysine demethylase 3A)
- ABCC5 (ATP binding cassette subfamily C member 5)
- NRIP1 (nuclear receptor interacting protein 1)
- WASL (WASP like actin nucleation promoting factor)
- RPS4Y1 (ribosomal protein S4 Y-linked 1)
- SAMSN1 (SAM domain, SH3 domain and nuclear localization signals 1)
- SYNJ2 (synaptojanin 2)
- PPFIBP2 (PPFIB scaffold protein 2)
- SYT17 (synaptotagmin 17)
- S100P (S100 calcium binding protein P)
- GLRX (glutaredoxin)
- LXN (latexin)
- IGBP1 (immunoglobulin binding protein 1)
- TSPAN1 (tetraspanin 1)
- ENPP4 (ectonucleotide pyrophosphatase/phosphodiesterase 4)
- SMAD3 (SMAD family member 3)
- FZD5 (frizzled class receptor 5)
- CLDN4 (claudin 4)
- SAT1 (spermidine/spermine N1-acetyltransferase 1)
- JUND (JunD proto-oncogene, AP-1 transcription factor subunit)
- AHNAK2 (AHNAK nucleoprotein 2)
- CCNG2 (cyclin G2)
- RRAS2 (RAS related 2)
- GDF15 (growth differentiation factor 15)
- GPRC5A (G protein-coupled receptor class C group 5 member A)
- FOXO3 (forkhead box O3)
- PDLIM5 (PDZ and LIM domain 5)
- PPP1R13B (protein phosphatase 1 regulatory subunit 13B)
- GBP2 (guanylate binding protein 2)
- KLHDC2 (kelch domain containing 2)
- MXI1 (MAX interactor 1, dimerization protein)
- GRB7 (growth factor receptor bound protein 7)
- TUFT1 (tuftelin 1)
- MTSS1 (MTSS I-BAR domain containing 1)
- ELF3 (E74 like ETS transcription factor 3)
- IGFBP7 (insulin like growth factor binding protein 7)
- CRIP1 (cysteine rich protein 1)
- DSG2 (desmoglein 2)
- HBP1 (HMG-box transcription factor 1)
- LGALS1 (galectin 1)
- SNHG32 (small nucleolar RNA host gene 32)
- SH3BP4 (SH3 domain binding protein 4)
- HEBP1 (heme binding protein 1)
- HES1 (hes family bHLH transcription factor 1)
- CTSL (cathepsin L)
- TSPAN4 (tetraspanin 4)
- ABCG1 (ATP binding cassette subfamily G member 1)
- SWAP70 (switching B cell complex subunit SWAP70)
- SP100 (SP100 nuclear body protein)
- SERPINB1 (serpin family B member 1)
- AMIGO2 (adhesion molecule with Ig like domain 2)
- DNAJC12 (DnaJ heat shock protein family (Hsp40) member C12)
- KCNN4 (potassium calcium-activated channel subfamily N member 4)
- GCNT1 (glucosaminyl (N-acetyl) transferase 1)
- ERAP2 (endoplasmic reticulum aminopeptidase 2)
- NEDD9 (neural precursor cell expressed, developmentally down-regulated 9)
- IL18 (interleukin 18)
- TIMP2 (TIMP metallopeptidase inhibitor 2)
- CD55 (CD55 molecule (Cromer blood group))
- POLR1D (RNA polymerase I and III subunit D)
- SERPINB6 (serpin family B member 6)
- MET (MET proto-oncogene, receptor tyrosine kinase)
- ABCC3 (ATP binding cassette subfamily C member 3)
- TUG1 (taurine up-regulated 1)
- MBNL2 (muscleblind like splicing regulator 2)
- IRS2 (insulin receptor substrate 2)
- INHBB (inhibin subunit beta B)
- NEDD4L (NEDD4 like E3 ubiquitin protein ligase)
- INPP4B (inositol polyphosphate-4-phosphatase type II B)
- LGALS8 (galectin 8)
- GALNT7 (polypeptide N-acetylgalactosaminyltransferase 7)
- SLC35A3 (solute carrier family 35 member A3)
- SERPINE1 (serpin family E member 1)
- HNMT (histamine N-methyltransferase)
- PHF11 (PHD finger protein 11)
- MAN2A1 (mannosidase alpha class 2A member 1)
- IMPDH2 (inosine monophosphate dehydrogenase 2)
- TRAF5 (TNF receptor associated factor 5)
- CRYBG1 (crystallin beta-gamma domain containing 1)
- MAGED2 (MAGE family member D2)
- CYTH1 (cytohesin 1)
- STOM (stomatin)
- RPL36 (ribosomal protein L36)
- IRS1 (insulin receptor substrate 1)
- ARHGAP29 (Rho GTPase activating protein 29)
- RBPMS (RNA binding protein, mRNA processing factor)
- GPR137B (G protein-coupled receptor 137B)
- IFITM1 (interferon induced transmembrane protein 1)
- RGS10 (regulator of G protein signaling 10)
- OSBPL9 (oxysterol binding protein like 9)
- LY75 (lymphocyte antigen 75)
- CST1 (cystatin SN)
- KLHL24 (kelch like family member 24)
- CEACAM5 (CEA cell adhesion molecule 5)

Down-regulated or lower (118):
- TACC3 (transforming acidic coiled-coil containing protein 3)
- PSMB3 (proteasome 20S subunit beta 3)
- HMGB3 (high mobility group box 3)
- PGAM1 (phosphoglycerate mutase 1)
- PARP2 (poly(ADP-ribose) polymerase 2)
- KPNA2 (karyopherin subunit alpha 2)
- HSPA1A (heat shock protein family A (Hsp70) member 1A)
- ICMT (isoprenylcysteine carboxyl methyltransferase)
- H2AX (H2A.X variant histone)
- GPM6B (glycoprotein M6B)
- CDC25A (cell division cycle 25A)
- TUBB4B (tubulin beta 4B class IVb)
- CSTA (cystatin A)
- SRPRA (SRP receptor subunit alpha)
- RAB5IF (RAB5 interacting factor)
- ADH1B (alcohol dehydrogenase 1B (class I), beta polypeptide)
- IL1R2 (interleukin 1 receptor type 2)
- CCNA2 (cyclin A2)
- GAL (galanin and GMAP prepropeptide)
- KRT16 (keratin 16)
- HNRNPAB (heterogeneous nuclear ribonucleoprotein A/B)
- KRT6A (keratin 6A)
- MELK (maternal embryonic leucine zipper kinase)
- DHCR7 (7-dehydrocholesterol reductase)
- ZWINT (ZW10 interacting kinetochore protein)
- PBK (PDZ binding kinase)
- MFAP4 (microfibril associated protein 4)
- MPHOSPH6 (M-phase phosphoprotein 6)
- LMNB2 (lamin B2)
- RRM2 (ribonucleotide reductase regulatory subunit M2)
- GLDC (glycine decarboxylase)
- PEG10 (paternally expressed 10)
- UBE2S (ubiquitin conjugating enzyme E2 S)
- CTPS1 (CTP synthase 1)
- UCHL1 (ubiquitin C-terminal hydrolase L1)
- FASN (fatty acid synthase)
- SCD (stearoyl-CoA desaturase)
- AURKA (aurora kinase A)
- LTB (lymphotoxin beta)
- CYCS (cytochrome c, somatic)
- KRT14 (keratin 14)
- CENPA (centromere protein A)
- EBP (EBP cholestenol delta-isomerase)
- TRIP13 (thyroid hormone receptor interactor 13)
- H4C3 (H4 clustered histone 3)
- KRT5 (keratin 5)
- WT1 (WT1 transcription factor)
- SKP2 (S-phase kinase associated protein 2)
- HIGD1A (HIG1 hypoxia inducible domain family member 1A)
- TPSB2 (tryptase beta 2)
- PHGDH (phosphoglycerate dehydrogenase)
- UBE2C (ubiquitin conjugating enzyme E2 C)
- MCM10 (minichromosome maintenance 10 replication initiation factor)
- SLPI (secretory leukocyte peptidase inhibitor)
- RGCC (regulator of cell cycle)
- PROM1 (prominin 1)
- LRIG1 (leucine rich repeats and immunoglobulin like domains 1)
- LTF (lactotransferrin)
- MYBL2 (MYB proto-oncogene like 2)
- ATP6V0E2 (ATPase H+ transporting V0 subunit e2)
- MLEC (malectin)
- LRRC59 (leucine rich repeat containing 59)
- CDK2AP1 (cyclin dependent kinase 2 associated protein 1)
- AK1 (adenylate kinase 1)
- PFN2 (profilin 2)
- SCGB1A1 (secretoglobin family 1A member 1)
- DBF4 (DBF4-CDC7 kinase regulatory subunit)
- PSMD10 (proteasome 26S subunit, non-ATPase 10)
- CDC7 (cell division cycle 7)
- C3 (complement C3)
- CYP4B1 (cytochrome P450 family 4 subfamily B member 1)
- MYCBP (MYC binding protein)
- CCL2 (C-C motif chemokine ligand 2)
- PPIC (peptidylprolyl isomerase C)
- INSIG1 (insulin induced gene 1)
- BIRC5 (baculoviral IAP repeat containing 5)
- SLC5A6 (solute carrier family 5 member 6)
- FEN1 (flap structure-specific endonuclease 1)
- ITGAE (integrin subunit alpha E)
- PSMD2 (proteasome 26S subunit ubiquitin receptor, non-ATPase 2)
- CDKN3 (cyclin dependent kinase inhibitor 3)
- PI3 (peptidase inhibitor 3)
- SRM (spermidine synthase)
- TPX2 (TPX2 microtubule nucleation factor)
- SPRR1B (small proline rich protein 1B)
- S100A7 (S100 calcium binding protein A7)
- PPIF (peptidylprolyl isomerase F)
- DHCR24 (24-dehydrocholesterol reductase)
- GINS2 (GINS complex subunit 2)
- DEF8 (differentially expressed in FDCP 8 homolog)
- TUBG1 (tubulin gamma 1)
- DAD1 (defender against cell death 1)
- TCL1A (TCL1 family AKT coactivator A)
- SNRPA1 (small nuclear ribonucleoprotein polypeptide A')
- PTGDS (prostaglandin D2 synthase)
- HSPH1 (heat shock protein family H (Hsp110) member 1)
- CXCL13 (C-X-C motif chemokine ligand 13)
- IGL (immunoglobulin lambda locus)
- MARS1 (methionyl-tRNA synthetase 1)
- S100A2 (S100 calcium binding protein A2)
- HLA-DQA1 (major histocompatibility complex, class II, DQ alpha 1)
- KRT6B (keratin 6B)
- FABP7 (fatty acid binding protein 7)
- COL6A1 (collagen type VI alpha 1 chain)
- CA2 (carbonic anhydrase 2)
- ATP1B3 (ATPase Na+/K+ transporting subunit beta 3)
- LMO4 (LIM domain only 4)
- CYP1B1 (cytochrome P450 family 1 subfamily B member 1)
- ANPEP (alanyl aminopeptidase, membrane)
- RDH11 (retinol dehydrogenase 11)
- TPSAB1 (tryptase alpha/beta 1)
- ALDH2 (aldehyde dehydrogenase 2 family member)
- CKS2 (CDC28 protein kinase regulatory subunit 2)
- SDF2L1 (stromal cell derived factor 2 like 1)
- FRZB (frizzled related protein)
- PDIA4 (protein disulfide isomerase family A member 4)
- TYMS (thymidylate synthetase)
- TMEM45A (transmembrane protein 45A)
